Organism: Homo sapiens
Source: Harmonizome dataset CMAP Signatures of Differentially Expressed Genes for Small Molecules
Set type: small molecule perturbation
Association: gene-small molecule associations by differential expression of gene following small molecule perturbation
Measurement: gene expression by microarray

Increased expression (98):
- ZFP64 (ZFP64 zinc finger protein)
- PRRC2B (proline rich coiled-coil 2B)
- PPP1R7 (protein phosphatase 1 regulatory subunit 7)
- TUT1 (terminal uridylyl transferase 1, U6 snRNA-specific)
- PRELID3A (PRELI domain containing 3A)
- ARF6 (ARF GTPase 6)
- COBL (cordon-bleu WH2 repeat protein)
- LINC03124 (long independently transcribed non-coding RNA 3124)
- INO80B (INO80 complex subunit B)
- STBD1 (starch binding domain 1)
- SCD (stearoyl-CoA desaturase)
- STS (steroid sulfatase)
- RAI2 (retinoic acid induced 2)
- TNFSF12 (TNF superfamily member 12)
- PDIA2 (protein disulfide isomerase family A member 2)
- RDH16 (retinol dehydrogenase 16)
- INPP5J (inositol polyphosphate-5-phosphatase J)
- RAB28 (RAB28, member RAS oncogene family)
- WFDC2 (WAP four-disulfide core domain 2)
- ZNF214 (zinc finger protein 214)
- NMT1 (N-myristoyltransferase 1)
- RAB26 (RAB26, member RAS oncogene family)
- TRIM25 (tripartite motif containing 25)
- FBXW11 (F-box and WD repeat domain containing 11)
- IKBKB (inhibitor of nuclear factor kappa B kinase subunit beta)
- ALDH7A1 (aldehyde dehydrogenase 7 family member A1)
- ZFYVE9 (zinc finger FYVE-type containing 9)
- ETV6 (ETS variant transcription factor 6)
- OSMR (oncostatin M receptor)
- FAM174B (family with sequence similarity 174 member B)
- CACNA1I (calcium voltage-gated channel subunit alpha1 I)
- KRIT1 (KRIT1 ankyrin repeat containing)
- RPS28 (ribosomal protein S28)
- CYP4F8 (cytochrome P450 family 4 subfamily F member 8)
- PACC1 (proton activated chloride channel 1)
- PLA2G10 (phospholipase A2 group X)
- TJP3 (tight junction protein 3)
- TMEFF1 (transmembrane protein with EGF like and two follistatin like domains 1)
- HLA-DPA1 (major histocompatibility complex, class II, DP alpha 1)
- HAUS5 (HAUS augmin like complex subunit 5)
- CD40 (CD40 molecule)
- LYZ (lysozyme)
- KCNIP1 (potassium voltage-gated channel interacting protein 1)
- SPTBN2 (spectrin beta, non-erythrocytic 2)
- PROC (protein C, inactivator of coagulation factors Va and VIIIa)
- KCNG1 (potassium voltage-gated channel modifier subfamily G member 1)
- RAPGEF5 (Rap guanine nucleotide exchange factor 5)
- RGS14 (regulator of G protein signaling 14)
- IGHM (immunoglobulin heavy constant mu)
- SZT2 (SZT2 subunit of KICSTOR complex)
- MTCP1 (mature T cell proliferation 1)
- H2AC14 (H2A clustered histone 14)
- INF2 (inverted formin 2)
- ABCG1 (ATP binding cassette subfamily G member 1)
- WIPI2 (WD repeat domain, phosphoinositide interacting 2)
- TNFAIP2 (TNF alpha induced protein 2)
- TGFB2 (transforming growth factor beta 2)
- CALD1 (caldesmon 1)
- PDLIM3 (PDZ and LIM domain 3)
- USF2 (upstream transcription factor 2, c-fos interacting)
- CPZ (carboxypeptidase Z)
- GLP1R (glucagon like peptide 1 receptor)
- BBC3 (BCL2 binding component 3)
- CEACAM4 (CEA cell adhesion molecule 4)
- LZTR1 (leucine zipper like post translational regulator 1)
- FGF23 (fibroblast growth factor 23)
- SBNO2 (strawberry notch homolog 2)
- RYR2 (ryanodine receptor 2)
- SLC29A1 (solute carrier family 29 member 1 (Augustine blood group))
- POLG (DNA polymerase gamma, catalytic subunit)
- DIMT1 (DIM1 rRNA methyltransferase and ribosome maturation factor)
- ADPRH (ADP-ribosylarginine hydrolase)
- TRD (T cell receptor delta locus)
- IFT27 (intraflagellar transport 27)
- GRIP2 (glutamate receptor interacting protein 2)
- PLD3 (phospholipase D family member 3)
- PRF1 (perforin 1)
- SOX21 (SRY-box transcription factor 21)
- RPP25 (ribonuclease P/MRP subunit p25)
- ICOSLG (inducible T cell costimulator ligand)
- TBC1D17 (TBC1 domain family member 17)
- ST6GALNAC4 (ST6 N-acetylgalactosaminide alpha-2,6-sialyltransferase 4)
- PSD4 (pleckstrin and Sec7 domain containing 4)
- AKAP13 (A-kinase anchoring protein 13)
- SUPT20H (SPT20 homolog, SAGA complex component)
- MLYCD (malonyl-CoA decarboxylase)
- FGFR1 (fibroblast growth factor receptor 1)
- BCAM (basal cell adhesion molecule (Lutheran blood group))
- PHF3 (PHD finger protein 3)
- GAS7 (growth arrest specific 7)
- SMC4 (structural maintenance of chromosomes 4)
- NOS1 (nitric oxide synthase 1)
- ZNF557 (zinc finger protein 557)
- LRRK1 (leucine rich repeat kinase 1)
- STXBP6 (syntaxin binding protein 6)
- SIRT4 (sirtuin 4)
- ESRRA (estrogen related receptor alpha)
- DMAC2 (distal membrane arm assembly component 2)

Decreased expression (99):
- A1CF (APOBEC1 complementation factor)
- ABCA7 (ATP binding cassette subfamily A member 7)
- ACAD10 (acyl-CoA dehydrogenase family member 10)
- ACADSB (acyl-CoA dehydrogenase short/branched chain)
- ACTR3B (actin related protein 3B)
- ADGRG2 (adhesion G protein-coupled receptor G2)
- AGMAT (agmatinase (putative))
- AGPAT4 (1-acylglycerol-3-phosphate O-acyltransferase 4)
- AHDC1 (AT-hook DNA binding motif containing 1)
- ALG12 (ALG12 alpha-1,6-mannosyltransferase)
- AXIN1 (axin 1)
- BAHD1 (bromo adjacent homology domain containing 1)
- BDH1 (3-hydroxybutyrate dehydrogenase 1)
- BTBD2 (BTB domain containing 2)
- CBL (Cbl proto-oncogene)
- CDR2L (cerebellar degeneration related protein 2 like)
- CEMIP2 (cell migration inducing hyaluronidase 2)
- CFAP44 (cilia and flagella associated protein 44)
- CHKB (choline kinase beta)
- CHRNB1 (cholinergic receptor nicotinic beta 1 subunit)
- CHST10 (carbohydrate sulfotransferase 10)
- CS (citrate synthase)
- DBF4B (DBF4B-CDC7 kinase regulatory subunit)
- DHX57 (DExH-box helicase 57)
- DMTN (dematin actin binding protein)
- DNAJA3 (DnaJ heat shock protein family (Hsp40) member A3)
- DYRK3 (dual specificity tyrosine phosphorylation regulated kinase 3)
- EFNA3 (ephrin A3)
- EMSY (EMSY transcriptional repressor, BRCA2 interacting)
- ENO2 (enolase 2)
- ERCC4 (ERCC excision repair 4, endonuclease catalytic subunit)
- ESM1 (endothelial cell specific molecule 1)
- FAM110B (family with sequence similarity 110 member B)
- FAM169A (family with sequence similarity 169 member A)
- FPGS (folylpolyglutamate synthase)
- GATB (glutamyl-tRNA amidotransferase subunit B)
- GLCE (glucuronic acid epimerase)
- GPR39 (G protein-coupled receptor 39)
- GPRASP3 (G protein-coupled receptor associated sorting protein family member 3)
- GPRIN2 (G protein regulated inducer of neurite outgrowth 2)
- HOXC10 (homeobox C10)
- HOXC13 (homeobox C13)
- HYAL3 (hyaluronidase 3)
- HYMAI (hydatidiform mole associated and imprinted)
- IFT54 (intraflagellar transport 54)
- IGFLR1 (IGF like family receptor 1)
- IKZF5 (IKAROS family zinc finger 5)
- KCNMB3 (potassium calcium-activated channel subfamily M regulatory beta subunit 3)
- KIAA0513 (KIAA0513)
- KRT33A (keratin 33A)
- KRT6B (keratin 6B)
- LYPLA2P1 (LYPLA2 pseudogene 1)
- MATCAP2 (microtubule associated tyrosine carboxypeptidase 2)
- MCTP2 (multiple C2 and transmembrane domain containing 2)
- MFSD11 (major facilitator superfamily domain containing 11)
- MICAL3 (microtubule associated monooxygenase, calponin and LIM domain containing 3)
- NALF1 (NALCN channel auxiliary factor 1)
- NECAP2 (NECAP endocytosis associated 2)
- NHERF1 (NHERF family PDZ scaffold protein 1)
- NME5 (NME/NM23 family member 5)
- NOC4L (nucleolar complex associated 4 homolog)
- NOD1 (nucleotide binding oligomerization domain containing 1)
- NT5DC3 (5'-nucleotidase domain containing 3)
- NXPE3 (neurexophilin and PC-esterase domain family member 3)
- PCYT2 (phosphate cytidylyltransferase 2, ethanolamine)
- PHC1 (polyhomeotic homolog 1)
- PIK3R2 (phosphoinositide-3-kinase regulatory subunit 2)
- PLEKHM2 (pleckstrin homology and RUN domain containing M2)
- PRICKLE3 (prickle planar cell polarity protein 3)
- PRR14L (proline rich 14 like)
- PRRG2 (proline rich and Gla domain 2)
- PTK6 (protein tyrosine kinase 6)
- PTK7 (protein tyrosine kinase 7 (inactive))
- PYCR3 (pyrroline-5-carboxylate reductase 3)
- RAB5B (RAB5B, member RAS oncogene family)
- RNF122 (ring finger protein 122)
- RNF31 (ring finger protein 31)
- RPH3AL (rabphilin 3A like (without C2 domains))
- RPS6KA4 (ribosomal protein S6 kinase A4)
- SCHIP1 (schwannomin interacting protein 1)
- SCN8A (sodium voltage-gated channel alpha subunit 8)
- SCUBE3 (signal peptide, CUB domain and EGF like domain containing 3)
- SLC25A10 (solute carrier family 25 member 10)
- SLC30A1 (solute carrier family 30 member 1)
- SLC9A1 (solute carrier family 9 member A1)
- SNPH (syntaphilin)
- SYNGR3 (synaptogyrin 3)
- TINAGL1 (tubulointerstitial nephritis antigen like 1)
- TOM1 (target of myb1 membrane trafficking protein)
- TRPM4 (transient receptor potential cation channel subfamily M member 4)
- TUBG2 (tubulin gamma 2)
- TXNL4B (thioredoxin like 4B)
- WBP2 (WW domain binding protein 2)
- ZNF254 (zinc finger protein 254)
- ZNF408 (zinc finger protein 408)
- ZNF468 (zinc finger protein 468)
- ZNF668 (zinc finger protein 668)
- ZNF711 (ZFX family zinc finger ZNF711)
- ZNF84 (zinc finger protein 84)

Set: estradiol-1241
